Set: CPC006 NOMO1 6H-16-hydroxytriptolide-0.08
Species: Homo sapiens
Database: Enrichr library LINCS L1000 Chem Pert
Set type: genes differentially expressed after treatment with a drug or compound
Resource: https://clue.io/

Up-regulated or higher (122):
CDK10, MTMR7, TBC1D9B, EXT1, DMWD, TBC1D1, DUSP6, ID4, JMJD7, IGLL1, WFDC8, HNRNPA3, SYNRG, NOS2, IDH3B, PTMA, MEIS3P1, CALHM2, IL22RA1, NPAS2, CEP72, IFT81, NR4A3, ACSBG1, GRK6,
KLHL20, RASA1, IQCK, H2BC8, EXOG, ISG20L2, ADAMTS7, IGHM, CCDC86, JUN, CLU, NFIB, NRXN2, MT1G, IGKC, MEAK7, DCAF11, KDM4A, APMAP, DTX2, HAX1, CDKN2D, PPFIBP2, PRPSAP2, ASAP2,
TCF3, CTNNAL1, IGHMBP2, CEP85, TCF12, NRP1, FERMT2, HMOX1, CKB, CADM4, TM6SF1, ATF5, CDC14B, ACAA2, CPD, ITCH, ATXN2L, MIA2, HAVCR1, WSB1, AIRIM, PLCE1, CA3, IFNW1, MSX1,
CEP76, PPIA, IER3IP1, REEP4, B9D2, HBB, PATJ, PIGF, PTPN22, COCH, HUNK, ST8SIA3, HOMER2, MAP2K2, CCL17, TBX10, TAF5, ENPP1, KAT8, LILRB3, TM4SF1, CYP1A2, NCR3, CALY, COL4A3,
POU3F2, FOXM1, MLX, ADARB1, ID3, INF2, RTN3, HTR5A, ZRSR2, PPM1G, USP6NL, ECH1, ALDH1A3, PKLR, NPHP4, COPZ1, NBR1, YRDC, BTD, CILP, ALG12, ATP6V0A1

Down-regulated or lower (87):
- CHRNG (cholinergic receptor nicotinic gamma subunit)
- MNAT1 (MNAT1 component of CDK activating kinase)
- XBP1 (X-box binding protein 1)
- GATA3 (GATA binding protein 3)
- ACAT1 (acetyl-CoA acetyltransferase 1)
- AKR1C1 (aldo-keto reductase family 1 member C1)
- ADGRB3 (adhesion G protein-coupled receptor B3)
- RARB (retinoic acid receptor beta)
- PRR15L (proline rich 15 like)
- DNAJC4 (DnaJ heat shock protein family (Hsp40) member C4)
- CEP83 (centrosomal protein 83)
- HIKESHI (heat shock protein nuclear import factor hikeshi)
- APOC4 (apolipoprotein C4)
- NR2F6 (nuclear receptor subfamily 2 group F member 6)
- CENPC (centromere protein C)
- GZMB (granzyme B)
- IKBKE (inhibitor of nuclear factor kappa B kinase subunit epsilon)
- CREBBP (CREB binding lysine acetyltransferase)
- BLK (BLK proto-oncogene, Src family tyrosine kinase)
- PSMC6 (proteasome 26S subunit, ATPase 6)
- HCG4B (HLA complex group 4B)
- AKAP6 (A-kinase anchoring protein 6)
- CAPN1 (calpain 1)
- DHRS2 (dehydrogenase/reductase 2)
- EHD1 (EH domain containing 1)
- CASP3 (caspase 3)
- B4GALT1 (beta-1,4-galactosyltransferase 1)
- CD59 (CD59 molecule (CD59 blood group))
- PNLIPRP2 (pancreatic lipase related protein 2 (gene/pseudogene))
- SMNDC1 (survival motor neuron domain containing 1)
- EPHX2 (epoxide hydrolase 2)
- NPBWR2 (neuropeptides B and W receptor 2)
- HSD17B11 (hydroxysteroid 17-beta dehydrogenase 11)
- PTPRK (protein tyrosine phosphatase receptor type K)
- EIF4E2 (eukaryotic translation initiation factor 4E family member 2)
- COL8A1 (collagen type VIII alpha 1 chain)
- CCDC81 (coiled-coil domain containing 81)
- HFE (homeostatic iron regulator)
- PTK2B (protein tyrosine kinase 2 beta)
- JADE2 (jade family PHD finger 2)
- ARID5B (AT-rich interaction domain 5B)
- QTGAL (queuosine-tRNA galactosyltransferase)
- ICAM3 (intercellular adhesion molecule 3)
- GNG11 (G protein subunit gamma 11)
- CES2 (carboxylesterase 2)
- JMJD6 (jumonji domain containing 6, arginine demethylase and lysine hydroxylase)
- ATXN7L1 (ataxin 7 like 1)
- FBXW7 (F-box and WD repeat domain containing 7)
- CYP1A1 (cytochrome P450 family 1 subfamily A member 1)
- LOC100499177
- DPF2 (double PHD fingers 2)
- BCR (BCR activator of RhoGEF and GTPase)
- EPS8 (EGFR pathway substrate 8, signaling adaptor)
- ESS2 (ess-2 spliceosome associated protein)
- ZNF586 (zinc finger protein 586)
- TLE1 (TLE family member 1, transcriptional corepressor)
- IKBKB (inhibitor of nuclear factor kappa B kinase subunit beta)
- RECK (reversion inducing cysteine rich protein with kazal motifs)
- PMP22 (peripheral myelin protein 22)
- BTBD3 (BTB domain containing 3)
- BCL10 (BCL10 immune signaling adaptor)
- DDX17 (DEAD-box helicase 17)
- EPRS1 (glutamyl-prolyl-tRNA synthetase 1)
- FGA (fibrinogen alpha chain)
- AP3S2 (adaptor related protein complex 3 subunit sigma 2)
- C2orf72 (chromosome 2 open reading frame 72)
- B3GALT4 (beta-1,3-galactosyltransferase 4)
- AIMP2 (aminoacyl tRNA synthetase complex interacting multifunctional protein 2)
- ATP6V0C (ATPase H+ transporting V0 subunit c)
- RAB27A (RAB27A, member RAS oncogene family)
- EML3 (EMAP like 3)
- NR0B1 (nuclear receptor subfamily 0 group B member 1)
- MACF1 (microtubule actin crosslinking factor 1)
- DFFB (DNA fragmentation factor subunit beta)
- MELK (maternal embryonic leucine zipper kinase)
- CNTLN (centlein)
- ANKRD2 (ankyrin repeat domain 2)
- IFNA2 (interferon alpha 2)
- MAGEB2 (MAGE family member B2)
- ADGRE5 (adhesion G protein-coupled receptor E5)
- BCAN (brevican)
- ALX3 (ALX homeobox 3)
- AQP1 (aquaporin 1 (Colton blood group))
- CHI3L1 (chitinase 3 like 1)
- INHBA (inhibin subunit beta A)
- CCL5 (C-C motif chemokine ligand 5)
- BTC (betacellulin)
